Gene set: SLC7A8
Species: Homo sapiens
Database: Enrichr library LINCS L1000 CRISPR KO Consensus Sigs
Set type: genes differentially expressed after knockdown, knockout, mutation or overexpression of the named gene
Resource: https://maayanlab.cloud/sigcom-lincs/#/Download

Up-regulated or higher (244):
DPH5, MMP9, FAM162A, HLA-DRB1, IGFBP1, RPL29, CCL20, MDH2, SYNGR3, HLA-DQA1, GNS, PIGP, PHACTR1, SAT1, PHB2, CTNNB1, CCNB1IP1, SLC25A6, GLRX5, UBB, CST7, SNX3, USP9Y, EIF5A, MAP1LC3B,
BCAS3, RAD23B, LGALS2, IKBKE, CXCL10, COX7A2L, ITIH2, CD59, HDDC2, AHSG, ZNF512B, PRDX6, AHSP, PMEL, KRT5, ADAMDEC1, GJA1, FGA, SMPDL3A, HACD3, VSNL1, ITGAM, SNCA, EIF1AY, CASP2,
THBS1, ARNT2, PHLDA2, EIF2S3, NMD3, MRPL33, C1RL, CCT4, F2RL1, GNAS, IL32, HIGD2A, IL1RN, POU2AF1, SPTSSA, BEX4, FGR, GPR65, CAMK2N1, NIPSNAP1, CD19, DEPP1, HBD, F5, GYPC,
CD3E, RPL36, FOXG1, PAX5, HLA-DOB, CD27, NDUFB5, YME1L1, OXTR, SOX11, TF, RIPOR2, TIMM22, ROBO1, RRP8, ATF3, LCK, TSPAN31, APOA2, USP7, APOC2, DNAJA3, FGG, PI3, PRAME,
LYRM4, MARCKS, TOX4, UQCR11, SV2A, SPINK5, KRT13, FXYD3, MRPL35, MRPS16, GZMH, PPP3CB, HBB, PRKCH, CHCHD2, GAPDH, CLCA4, MMP11, SINHCAF, SSR4, PIP5K1A, DEFB1, MLANA, DCT, SLC5A6,
TMEM14B, SHROOM2, HBZ, KLRB1, NRN1, TYR, NCOA4, VAMP5, COL4A5, S100A7, GZMA, ITIH3, NDN, CD3D, NKG7, MAL, KRT15, ALAS2, S100A14, MYH10, FAU, KYNU, CNN3, ARG1, FDX1,
ATP5PF, CYP1A1, SLC4A1, KLRK1, MAGEA6, PYCARD, APOB, SERPINF1, IGFBP2, BASP1, RPS5, SERP1, SELENOP, MS4A1, SEC13, CEACAM8, PRKAR2B, SLC16A1, AIF1, FGB, HOXB2, MYL12A, SLC6A8, ATP5F1C, CD8A,
PGD, A2M, SERPINB2, TMEM158, CNIH1, MAGEA12, RPS8, TREM1, TUBA1A, SPRR1B, OSTM1, KRT6A, LTF, COCH, RPL14, BEX1, BCL2A1, XCL1, RSL1D1, GLUL, EMC3, FCMR, HACD1, MREG, RPL10A,
LY96, F12, BAMBI, RGS10, MCOLN1, CSTA, CXCL9, SERPINA7, CD40, DEFA4, PHLDA1, CCL5, GNLY, TCL1A, ADM, ENO2, SH3BGRL, TUBB2A, GZMK, PSAP, FCN1, CD55, GCH1, UQCRH, LST1,
TNFSF4, GBP1, MMP8, MAGEA3, HTRA1, TMEM59, SLC6A14, RPS17, RALB, LCP1, S100A9, HSPH1, S100A8, RPS4Y1, IL2RB, AFP, DBN1, SUPV3L1, LETMD1

Down-regulated or lower (248):
AGR2, CFH, IL6, SPRY2, NLGN4X, CKLF, TPSB2, CXCL1, MET, CYBA, PROM1, COL14A1, ADGRF5, PTGDS, PLAAT3, HELLS, KLK6, ADD3, CTBP2, INSR, TMEM100, AMACR, COQ8A, SORD, DAPK1,
TSC22D4, SLC1A3, SYNE1, PCSK5, TBC1D12, DNMT1, RGS5, SORL1, KRT7, DIXDC1, ADCY9, CDR2L, ELN, LTBP2, SLC38A1, AGAP1, PRODH, SLC4A4, NEBL, NAT1, CLDN3, SMC1A, HSPB8, MAP7, NFIB,
RASA4, SLC30A1, LUC7L3, IFIT1, RBPMS, CXCL5, HNRNPA2B1, RASIP1, SNAPC1, MYO5C, SPRY1, BIN1, SIM2, SRGN, SYNM, PUF60, SLC12A2, ASS1, RHOBTB3, SYNE2, TOB1, HOXC6, CHRDL1, AKR1C1, COL9A3,
MX1, MT1M, LPCAT1, HMGN3, MYRF, CXCL3, DEPTOR, PROCR, CXCL14, PTPN13, SKP2, LAMA5, MNAT1, PBK, MT1E, GGCT, MATN2, SLC39A8, ACSL5, ACTN4, CDC20, NRCAM, SCRG1, PTP4A2, SUSD6,
FOXM1, SCGB2A2, HSPA1A, BHLHE41, HLA-C, GATM, NR2F6, DPY19L1, ATP1A2, LAMP5, SLC16A5, GPSM2, PPFIA1, FUT8, AQP1, TNNT1, ARHGAP29, ADGRG2, EFNB2, SLC75A1, GPM6B, LPAR1, UBE2S, LIMCH1, IGF1,
MDFIC, TSPAN13, GAS1, MMP3, PTN, ASRGL1, ZBTB18, ANKRD10, NDNF, GOLIM4, ID4, MNS1, ZNF302, G0S2, TMEM47, DLC1, TNFAIP6, MFHAS1, NTRK2, PFKFB3, TPBG, HERC6, CDH11, BMP2, CDC25B,
MT1F, SLC26A2, TTC39A, ADIRF, BUB3, IMPA2, BGN, PROS1, IFI44L, MTRR, FGFR1, PRUNE2, TECR, IGFBP6, SIK3, CPT1A, CAVIN3, TMT1A, GAS6, ADAMTS1, HGF, IGFBP4, SLC34A2, SPAG5, SUV39H1,
DDAH1, KLF5, GOLM1, MMP7, FBLN5, CACNA2D2, OAS3, REX1BD, IFRD2, PTGS2, COMP, ZNF423, CUEDC1, CTSZ, CRYBG3, ZBTB20, NNMT, KCTD14, DACH1, PTPRD, MGP, LY6E, SIX1, MSN, PSMD11,
CNOT4, DPYSL2, CCND1, PODXL, IRX5, HNRNPDL, TPPP3, GOLGA8H, DDX39A, NAE1, PDZK1, PDGFRA, HIP1, VPS13C, IL1R1, SLIT2, THBS4, MBP, SCGB1D2, MGLL, NFATC3, IFI44, QKI, MID1, SPINK1,
REEP1, EPHB2, MLC1, TGFBI, AKR1C3, GAREM1, ANO1, ASPA, ZDHHC6, TPSAB1, PLEC, HERC5, GSDMD, INHBA, CRYAB, PLPP3, TXLNA, LGR4, KCNJ16, S100A11, SNRNP70, TSPAN12, CUX1
